Organism: Homo sapiens
Source: Harmonizome dataset Tahoe Therapeutics Tahoe 100M Perturbation Atlas
Set type: drug perturbation
Association: gene-drug perturbation associations by differential expression of gene following drug perturbation
Measurement: gene expression by RNA-seq

Increased expression (100):
- EGFR (epidermal growth factor receptor)
- SLTM (SAFB like transcription modulator)
- EFNA5 (ephrin A5)
- PDLIM5 (PDZ and LIM domain 5)
- GPRC5A (G protein-coupled receptor class C group 5 member A)
- PDE4D (phosphodiesterase 4D)
- HSP90AA1 (heat shock protein 90 alpha family class A member 1)
- SEMA3C (semaphorin 3C)
- PITPNC1 (phosphatidylinositol transfer protein cytoplasmic 1)
- DOCK5 (dedicator of cytokinesis 5)
- INTS6 (integrator complex subunit 6)
- SHANK2 (SH3 and multiple ankyrin repeat domains 2)
- HERC4 (HECT and RLD domain containing E3 ubiquitin protein ligase 4)
- MYOF (myoferlin)
- THSD4 (thrombospondin type 1 domain containing 4)
- NABP1 (nucleic acid binding protein 1)
- RNF213 (ring finger protein 213)
- ARIH1 (ariadne RBR E3 ubiquitin protein ligase 1)
- AGAP1 (ArfGAP with GTPase domain, ankyrin repeat and PH domain 1)
- MYO1E (myosin IE)
- PTPRM (protein tyrosine phosphatase receptor type M)
- HOMER1 (homer scaffold protein 1)
- ZSWIM6 (zinc finger SWIM-type containing 6)
- SP100 (SP100 nuclear body protein)
- SLC38A2 (solute carrier family 38 member 2)
- NSUN6 (NOP2/Sun RNA methyltransferase 6)
- IMMP2L (inner mitochondrial membrane peptidase subunit 2)
- RAD51B (RAD51 paralog B)
- PM20D1 (peptidase M20 domain containing 1)
- NPAS2 (neuronal PAS domain protein 2)
- CEMIP (cell migration inducing hyaluronidase 1)
- BMP6 (bone morphogenetic protein 6)
- EEF1G (eukaryotic translation elongation factor 1 gamma)
- HIVEP2 (HIVEP zinc finger 2)
- PHLDB2 (pleckstrin homology like domain family B member 2)
- LPP (LIM domain containing preferred translocation partner in lipoma)
- FNDC3B (fibronectin type III domain containing 3B)
- SAMD4A (sterile alpha motif domain containing 4A)
- ATP1B3 (ATPase Na+/K+ transporting subunit beta 3)
- SMYD3 (SET and MYND domain containing 3)
- AREG (amphiregulin)
- NR3C1 (nuclear receptor subfamily 3 group C member 1)
- EXT1 (exostosin glycosyltransferase 1)
- MAP7 (microtubule associated protein 7)
- BCAR3 (BCAR3 adaptor protein, NSP family member)
- CCSER1 (coiled-coil serine rich protein 1)
- CCNL1 (cyclin L1)
- HSPA8 (heat shock protein family A (Hsp70) member 8)
- ELL2 (elongation factor for RNA polymerase II 2)
- AGO2 (argonaute RISC catalytic component 2)
- VCL (vinculin)
- NEDD4L (NEDD4 like E3 ubiquitin protein ligase)
- ABL2 (ABL proto-oncogene 2, non-receptor tyrosine kinase)
- SMOC1 (SPARC related modular calcium binding 1)
- KCNMA1 (potassium calcium-activated channel subfamily M alpha 1)
- SLC12A2 (solute carrier family 12 member 2)
- FZR1 (fizzy and cell division cycle 20 related 1)
- MCTP1 (multiple C2 and transmembrane domain containing 1)
- FNDC3A (fibronectin type III domain containing 3A)
- NTN4 (netrin 4)
- MBNL1 (muscleblind like splicing regulator 1)
- DSCAM (DS cell adhesion molecule)
- SVIL (supervillin)
- IRS2 (insulin receptor substrate 2)
- KIAA1217 (KIAA1217)
- OAS3 (2'-5'-oligoadenylate synthetase 3)
- EGR1 (early growth response 1)
- TANC2 (tetratricopeptide repeat, ankyrin repeat and coiled-coil containing 2)
- PRKCA (protein kinase C alpha)
- SRGAP1 (SLIT-ROBO Rho GTPase activating protein 1)
- NR4A3 (nuclear receptor subfamily 4 group A member 3)
- NUFIP2 (nuclear FMR1 interacting protein 2)
- CATSPERB (catsper channel auxiliary subunit beta)
- NAALADL2 (N-acetylated alpha-linked acidic dipeptidase like 2)
- AP1S3 (adaptor related protein complex 1 subunit sigma 3)
- GNB1 (G protein subunit beta 1)
- VOPP1 (VOPP1 WW domain binding protein)
- NR4A1 (nuclear receptor subfamily 4 group A member 1)
- EIF2AK2 (eukaryotic translation initiation factor 2 alpha kinase 2)
- HDAC4 (histone deacetylase 4)
- TUFT1 (tuftelin 1)
- IGF1R (insulin like growth factor 1 receptor)
- CCND1 (cyclin D1)
- KYNU (kynureninase)
- BACE2 (beta-secretase 2)
- LGALS12 (galectin 12)
- NHS (NHS actin remodeling regulator)
- STAT1 (signal transducer and activator of transcription 1)
- SMIM31 (small integral membrane protein 31)
- CDR2 (cerebellar degeneration related protein 2)
- SCEL (sciellin)
- ASAP1 (ArfGAP with SH3 domain, ankyrin repeat and PH domain 1)
- FHL2 (four and a half LIM domains 2)
- CUX1 (cut like homeobox 1)
- CRIM1 (cysteine rich transmembrane BMP regulator 1)
- CMIP (c-Maf inducing protein)
- TJP1 (tight junction protein 1)
- TLE4 (TLE family member 4, transcriptional corepressor)
- NPC1 (NPC intracellular cholesterol transporter 1)
- TBC1D8 (TBC1 domain family member 8)

Decreased expression (100):
TXNRD1 ERO1A UBC TMSB10 HSP90B1 NDRG1 PTMA FAM13A GAPDH FTL NAMPT GCLC P4HA1 HSPA5 NGLY1 BRWD1 RBPJ ENO1 HDLBP PRRC2C MKI67 TMEM165 MT2A KDM2A PTGS2
CANX TPD52 FTH1 RPS3 CXCL8 PCBP2 OGA H1-0 ARRDC3 LOC112694756 ZMYND8 HNRNPU CAMTA1 CES1 WDR45B RICTOR RPS27A KDM3A ARL6IP1 P4HB EIF1 MXI1 PPFIA1 ZC3H11A CAV1
KMT2E SEMA4B KDM5B CDCP1 ITGB1 ASH1L MAP3K20 KANSL1 NFKBIA ARID4B ZNF292 TOP1 GOLGB1 LAMC2 MARK3 CTNNA1 RNMT SMG1 SEC61G SUCO ZFC3H1 CALM1 AHNAK SEPTIN2 BBX
UBR5 SEC31A KMT2A PDIA6 PJA2 UBA6 ARFGEF2 CCNI USP3 KTN1 BRWD3 IGFBP3 ADAM17 TPM3 HYOU1 LRRFIP1 PERP PKM SOD2 PHLDA1 MKNK2 MATR3 CSNK1A1 SBF2 PPP2R2A

Gene list: OTS514_NCI-H1573
OTS514 perturbation in NCI-H1573 cell line (Tahoe Therapeutics)
